KRT19
Homo sapiens, Harmonizome dataset LINCS L1000 CMAP CRISPR Knockout Consensus Signatures

keratin 19, type I. The protein encoded by this gene is a member of the keratin family. The keratins are intermediate filament proteins responsible for the structural integrity of epithelial cells and are subdivided into cytokeratins and hair keratins. The type I cytokeratins consist of acidic proteins which are arranged in pairs of heterotypic keratin chains. Unlike its related family members, this smallest known acidic cytokeratin is not paired with a basic cytokeratin in epithelial cells. It is specifically expressed in the periderm, the transiently superficial layer that envelopes the developing epidermis. The type I cytokeratins are clustered in a region of chromosome 17q12-q21. [provided by RefSeq, Jul 2008] (NCBI Entrez Gene Database, 3880)

Link: https://ncbi.nlm.nih.gov/gene/3880
Set type: gene perturbation
Association: gene-gene associations by differential expression of gene A following perturbation of gene B
Measurement: gene expression by L1000 assay

Increased expression (250):
IFI27, XIC, ASS1, ISG15, CXCL8, MT1E, AKAP8, FN1, NPEPL1, ATF3, PTK2, TFPI2, CHAC1, ADIRF, NR4A2, MT1X, BMP4, PEG10, HSPA1A, IFITM1, TNFRSF10B, ID3, IGF2BP3, FGFR1, ITIH5,
GEM, SORBS1, IFI6, FILIP1L, TRIM22, MT1G, G0S2, MXRA5, DNMT3A, BST2, CCNA2, FABP4, CAV1, RAB11FIP1, MIR22HG, RGCC, CFD, MT1H, MX1, TNFSF10, IL6, GULP1, TFPI, CD93, POLR2D,
SAMD4A, CFB, MT1HL1, CHRDL1, MT2A, USP9X, GUSBP3, EGR1, HMBOX1, SCUBE2, MGP, COL15A1, AQP1, DKK1, APOD, BMP2, DDIT3, OAS1, GPM6B, LPP, NOTCH2NLA, CNTN1, KDM6A, ECM1, AREG,
ZNF586, MT1F, ZEB1, ZNF91, CLU, ADH1B, BTG2, MICAL2, LXN, IRF7, EIF5, LGALS3BP, SFRP4, THBS4, FUT8, DNAJB9, CCN2, SYNGR3, ZBTB20, HBEGF, SMC1A, GLA, PLVAP, LIF, THBD,
DYNLL1, CRYAB, FABP1, CRABP2, BTF3P11, ALB, LPAR1, DPT, FOXO1, MYC, PALMD, SLC5A6, COL6A1, BSDC1, BRCA1, ABCA8, C3, ATP1A2, PROM1, ATP6V1D, CARD10, ISG20, IFITM2, HSPB8, MX2,
SELE, COL5A2, H2BC5, RARRES2, RELB, TIMP3, NLRP2, SLC39A14, ADIPOQ, DCHS1, CSRP1, FHL2, PARP12, CLEC3B, EXT1, PDGFRL, F2RL1, C14orf132, FBLN1, EMCN, SP110, ZC3HAV1, PAPSS2, ENPP1, SDCBP,
MTF2, IL1B, CXCL2, MTUS1, KLF11, ARHGAP29, GNAI1, TPP1, OGN, CTSK, L1CAM, ID1, SPINK1, MOSPD1, WARS1, CTH, SEMA3C, MVP, PUDP, HMOX1, MBNL2, TGFBR2, SIX1, SLC16A2, CD55,
PLA2G2A, CREB3L2, TTN, PLAU, SIRT3, PLIN1, TMEM140, COL9A2, KDELR3, CRABP1, AMOTL2, COL6A2, RIGI, AHCYL2, IRF9, ANGPTL2, CDKN1A, MT1M, TMEM41B, SGCE, AKAP12, RUFY2, ASPN, GPRC5A, PHLDA1,
TAGLN, LOXL2, SLC6A14, NR4A1, GABARAPL1, SRPX, PIK3C2A, ZNF721, TGFBR3, SP100, PCBD1, OPTN, HBP1, ZNF195, PLK2, ZFYVE26, FSTL1, VAMP8, CADM1, CXCL13, LAMA4, HSPH1, LRRC17, SOD3, LDB3,
MDK, SPARCL1, GSPT2, IL32, HTR2B, CNN3, ZRSR2, ZNF423, PRPF4, BBX, POSTN, TSPAN7, DNAJB2, PCK1, WDR45, HSPA6, CCL2, VCL, AKAP9, MATN2, MFAP4, PLS3, IL6ST, PTN, ZNF44

Decreased expression (250):
SSBP2, MAP7, FGFR3, RPS4Y1, PAK1, SRC, ALCAM, MAP3K5, CSTA, ALDH7A1, AQP3, KDM5D, RRAGA, PLK1, CYP1B1, NTS, AUTS2, GRIA2, ZDHHC6, CCP110, KRT7, RAB25, AMD1, GSTT1, THAP12,
NPR3, ZBTB18, AKR1C3, ALDOA, BHLHE41, CXADR, DHCR7, BEX1, EIF1AY, WNT5A, SLC39A8, USP7, HMGB2, NEK2, S100A8, DSP, TOX3, LMNB2, ITGA4, DDX3Y, TACSTD2, PLXNC1, FOXM1, DAPK1, ENO2,
S100P, ERMP1, LTF, HS3ST1, IGSF6, SLC44A4, DHCR24, GABRP, TBCD, HPF1, SLC37A4, MYBL2, IMPA2, GALNT7, ADM, ADAM28, XYLT1, SNAP25, ASRGL1, IGFBP2, GSTA4, SORD, MAOA, LAMP5, CRYM,
FDPS, QPCT, SERPINB5, SH3YL1, KRT19, RNASE6, NME4, SLC25A4, CIT, MNDA, PFKL, H1-10, GALNT3, ETS2, FCER1A, KLHDC3, ID4, PPP3CA, NKX3-1, NPTX2, RAPSN, CCNA1, NQO1, BMI1, NRGN,
SPINK2, KCNN4, CYFIP1, PAFAH1B3, NDUFB6, EFHD2, MSMO1, ESRP1, LIMCH1, RUFY3, CCDC92, EYA2, TADA3, PRC1, SV2A, MNS1, PI4KA, PRMT2, EPHB6, TUBB4B, PPP4C, SPINT2, PIK3R1, TSPYL5, SRD5A1,
MCOLN1, NUSAP1, AGR2, LSS, CHST1, SREBF2, SAP30, HS2ST1, UBE2S, MSMB, LIG1, SCARB1, UQCRC1, DLK1, AKT1, NEIL3, MDFIC, H2AZ1, ENTPD6, CD300A, INSIG1, SAC3D1, FGR, URI1, PUF60,
SMARCA2, CCR2, PLA2G7, SSBP3, NR2F1, PLPP2, BCR, NUDT21, SLC27A5, SCAMP1, HMGCR, HNMT, GPM6A, UPK1B, DACH1, PEX6, DSE, RPS5, CLDN4, RACGAP1, SAMSN1, TMSB15A, CNOT3, CLTA, TM9SF3,
DGKZ, UGT2B28, SDC2, PEA15, H2AX, DTX4, CALB2, GRHL2, ARHGAP26, SPAG16, CIAO3, MGAT4B, PAPSS1, GLOD4, CYBB, RPRD1A, UBE2E1, TNIK, TMEM14A, SORBS2, STMN2, DTWD1, MANSC1, CLEC7A, POLR2E,
PYGB, THRA, DDX46, CA9, RUVBL1, CHST7, ADCY2, SERPINE2, STK26, CRLF1, DNAAF2, SLC25A1, PSCA, TWF1, CDT1, DPY19L2P2, IL7, MAD2L1, LGALS13, P4HA1, MAD1L1, CEP55, POLE2, METAP1, GUCY2C,
ARFIP1, DLGAP5, ZNF274, MGAM, NEBL, GAPDH, ELF3, AP2S1, TOP2A, AP1M2, SSRP1, CPS1, PITX3, AAMDC, ENPP2, BCL11A, CLNS1A, GSTA1, POLG2, CDS1, GRB7, SUMO3, SEPTIN10, CHST2, CARTPT
